Organism: Homo sapiens
Source: Enrichr library RNAseq Automatic GEO Signatures Human
Set type: genes differentially expressed between conditions of a GEO RNA-seq study

Up-regulated or higher (250):
ACSL5, ACTB, ACTG1, ADAM19, ADAM22, ADGRA3, AGO1, AHCY, AKAP1, ANKRD20A2P, ANP32B, ARF3, ARHGAP11A, ARHGAP8, ARL6IP1, AURKB, B4GALT2, BIRC5, BRF1, BRI3BP, BUB3, CAMK2G, CASP2, CBX5, CCDC71,
CCNA2, CCNB1, CCNF, CCT3, CDC25B, CDC45, CDC6, CDCA4, CDCA5, CDCA7L, CDK1, CENPB, CENPF, CEP250, CHAF1B, CHEK2, CISD3, CMTM4, COA7, COX15, CSPG4, CTB-50L17.10, CTDSPL, CTPS1, CYB5B,
CYBC1, DCAF16, DENND11, DHCR24, DHX37, DNAJC22, DPAGT1, DPY19L1, DPYSL2, DUT, DYNLL2, E2F2, E2F8, EDF1, EEF2K, EFTUD2, EHBP1L1, EIF4EBP2, EMG1, ENO2, EPB41L1, EPPK1, ERG28, ERVMER34-1, EXO1,
FAM111A, FANCA, FANCD2, FANCI, FBRSL1, FBXO5, FDPS, FERMT1, FKBP4, FLOT2, GDA, GGCT, GINS2, GLOD4, GM2A, GMPS, GNPTAB, GOLGA2P10, GPSM2, GYS1, HAS3, HIF1AN, HJURP, HMGB2, HSDL1,
IFI30, IGSF3, INCENP, ITGA2, JAG2, JUND, KAZN, KCNQ2, KIF18B, KIF23, KNOP1, KNSTRN, KRT8, KSR2, LAD1, LAS1L, LDHA, LIG1, LPCAT3, LRP8, LRRC45, LSM12, LSM2, MAGI1, MARCKSL1,
MATCAP1, MAVS, MCM3, MDN1, MELK, METAP1, METTL8, MFF, MTERF4, MTR, MUC3A, MYADM, MYBBP1A, MYEOV, NCAPD2, NCAPH, NEIL2, NEU3, NHERF1, NIN, NIPSNAP1, NLN, NME1, NOP9, NUCKS1,
NUSAP1, ONECUT3, PABIR2, PACSIN3, PAFAH1B2, PAGR1, PAQR4, PARK7, PARP1, PDE4A, PDIA4, PET100, PFKM, PIGS, PIGU, PIK3R2, PLBD2, PMP22, PNPO, PODXL, POLA2, POLE, POLR1E, PPP1R9B, PRDX6,
PROCR, PRRC1, PRSS16, PSMC3, PTBP1, PTMA, PTMAP5, PTPN6, PTPRG, RABL6, RAD51, RANBP1, RAPGEF5, RBFA, RBM28, REEP6, RNASEH2A, RP11-1275J23.3, RP11-334A14.2, RPUSD4, RRM2, RUMY2, RUSC1, SACK1H, SCGB3A2,
SDC3, SERBP1, SETD7, SH2D4A, SH3PXD2B, SLC16A3, SLC20A1, SLC25A37, SLC29A1, SLC5A3, SLC6A6, SMARCC1, SMARCC2, SMC1A, SMS, SOX9, SPC25, SPCS1, STEAP3, STMN1, TBC1D16, TBC1D4, TCF25, TEAD2, TFDP1,
TICRR, TIMELESS, TIMM50, TK1, TNNT1, TOP2A, TP53I11, TPI1, TRAP1, TRIB1, TSPAN3, TTLL12, TUBA1B, TUBB, TUBB4B, UBE2C, UCP2, UHRF1, UNC13A, USP13, VPS13A, WASH5P, WDR6, WDR76, ZNF704

Down-regulated or lower (250):
ABITRAM, ABTB2, ADPRHL1, AEN, AFF4, AFTPH, AGAP6, AJUBA, AK9, AKAP8L, AKIRIN2, ALOXE3, ANKAR, ANKRA2, ANKRD13A, ARID4B, ARL14, ARRDC3, ATE1OSP, ATF3, AVIL, BCL10, BHLHE40, BLOC1S2, BRD1,
C3orf38, CASS4, CCDC62, CCNT2, CDC14A, CDK7, CDKN2AIP, CEP95, CHD8, CHN1, CHUK, CLIP1, CLK1, CLK4, CNEP1R1, COG3, COL12A1, COQ10B, CPEB4, CREBRF, CRTC2, CRY1, CSGALNACT2, CSRNP1, CSRNP2,
CYLD, DGUOK, DIDO1, DNAH10, DNAH17, DNAJC27, DPP8, DUSP14, DUSP16, DUSP8, DYNLT2, EAF1, EID2, EIF2AK3, EIF4A2, ELL2, EP300, EPC1, EPM2AIP1, ETS1, EXOC8, FAM53C, FAM76B, FBXO38, FBXW7,
FRS2, GCNA, GEM, GNA13, GORAB, GPATCH8, GPBP1, H2BC5, H3-3B, HDAC9, HIVEP1, HIVEP2, HMGCS1, HSPA13, HSPA14, HYCC2, IFIT2, IKZF5, IL6ST, IMPA1, INO80D, INTS6, IREB2, ITGA1, JUN,
KDM7A, KHDC4, KLF10, KMT2C, KPNA4, KRT8P12, LAMTOR3, LATS1, LATS2, LGALSL, LIMA1, LSMEM1, LTBP2, LTN1, MAP3K13, MAP4K5, MBIP, MED26, MED30, MEIOC, MEX3C, MIER1, MOK, MST1L, MTF1,
MTMR10, MXD1, NCOA4, NEDD4L, NFKB1, NOCT, NUAK1, NUP58, OSER1, PARD6B, PCF11, PER2, PIP5K1A, PLA2G4C, PLK2, POMZP3, PRDM2, PRKAB2, PRPF39, PTPN14, PXDC1, PYGM, RAB5A, RABGEF1, RBBP6,
RBM27, RCHY1, RELB, REV3L, RFPL3S, RIOK3, RND3, RNF10, RNF103, RNF19A, RNF6, RP11-611O2.3, RP5-874C20.8, RRAGC, RYBP, SBDS, SCFD1, SCYL2, SEC24A, SELENOK, SENP6, SERPINE1, SF3B6, SIK3, SLU7,
SNAPC1, SOCS4, SPAG9, SRSF7, SYNE1, SYNJ1, TAF13, TAF1D, TBC1D22B, TBC1D23, TEF, TENT5B, TFE3, THAP1, THAP2, TIAM2, TIGAR, TMED6, TMEM128, TMF1, TNFAIP3, TNFRSF12A, TRAPPC2, TRIM52, TSTD2,
TTC33, TYW1B, UBC, UGCG, USP43, USP47, USP49, WAC, WDR26, WDR45B, WDR47, WHAMM, WTAP, YAF2, YOD1, YTHDC1, ZBED11, ZBTB26, ZBTB38, ZBTB43, ZBTB49, ZBTB6, ZC3H7A, ZEB1, ZEB2,
ZKSCAN5, ZMYM5, ZNF14, ZNF181, ZNF211, ZNF23, ZNF250, ZNF317, ZNF333, ZNF34, ZNF430, ZNF436, ZNF441, ZNF473, ZNF543, ZNF546, ZNF550, ZNF594, ZNF596, ZNF624, ZNF654, ZNF670, ZNF721, ZNF79, ZRSR2P1

Set: Mirna-200B Explored Fluorescence Reporter GSE154429 1
Study: GSE154429
